Tubulin inhibitor 6_CHP-212
Homo sapiens, Harmonizome dataset Tahoe Therapeutics Tahoe 100M Perturbation Atlas

Tubulin inhibitor 6 perturbation in CHP-212 cell line (Tahoe Therapeutics)

Set type: drug perturbation
Association: gene-drug perturbation associations by differential expression of gene following drug perturbation
Measurement: gene expression by RNA-seq

Increased expression (100):
VCL, EXT1, NRG1, ZSWIM6, LSAMP, TLE4, AKAP12, ACTG1, BPTF, HSP90B1, ARID5B, SLIT2, SYT1, FMN1, LINGO2, NPAS2, VMP1, PDE3A, FNDC3A, GREM2, GLCCI1, STK38L, TCF7L2, SIK2, TPST1,
PRKCA, LPP, LGR5, MYH9, KLHL13, FNDC3B, DST, TIMP3, ZNF804A, THSD4, BCAS3, FERMT2, PTPRD, INTS6, PDLIM5, PDE10A, STAT3, TIPARP, PLEKHA5, SIK3, P4HB, TPM1, TPM4, MEF2A, PLPP1,
PTPRK, PLAT, COL4A5, ASH1L, PCBP2, ANTXR1, ADARB1, ADAMTS1, HSP90AB1, RPTOR, HOMER1, NALF1, N4BP2L2, COL4A1, SYNPO2, PBX1, RBMS3, DGKH, TIMP2, HIVEP2, ATXN1, NR4A3, CALD1, ARHGAP9, EXOC4,
PABPC1, NFE2L2, ST6GALNAC3, MED13, COL3A1, HNRNPA1, ZBTB20, MACF1, DNAJC5, MYO1E, MBNL1, MYO6, RPS12, NFAT5, PSD3, MAPK10, RPS3, SLITRK6, NBEA, RASSF8, CACNB2, RAD51B, ANKS1A, CEMIP2, CUX1

Decreased expression (100):
DDX1, IGF2, HIF1A, TRIB2, USP3, NDRG1, CDH10, NPEPPS, MATR3, CDC27, MDM2, TNRC6A, PELI1, STAT1, TOP2A, FOXK2, TAF1D, ANXA2, GARS1, KDM3A, FTL, GNAS, GNG2, RPL38, TMSB10,
RHOBTB3, HELZ, NCOR1, NPR2, VIM, PRSS3, SEPTIN2, PTMA, ERO1A, CALM2, RTN4, TNFRSF10B, NME2, XPO1, IRF2BP2, HAND2, MAP3K2, MXI1, TPX2, OSBPL3, ECT2, DIAPH3, HMGA1, ZFAND6, ERC2,
PIAS2, STK17A, BRWD3, WDR36, KMT2E, CENPF, LMAN1, GPHN, RNF19A, NEK7, RPL32, MIS18BP1, RNF149, CD36, NGLY1, CCND1, DDX3X, MKI67, TKT, G2E3, TARS1, BTG3, PNRC1, RGS4, GSPT1,
PRR11, RNF24, UBA6, UBE2I, NOLC1, SLC25A36, TCERG1, H1-0, HAS2, CTDSPL2, RICTOR, NUP54, VPS54, PPM1B, BLTP3B, WDR48, FTH1, FHIP2A, DDB1, ELF2, UBB, TNPO1, CHD7, WDR43, RFC3
